Set: CPC006 MCF7 24H-parthenolide-20.0
Species: Homo sapiens
Database: Enrichr library LINCS L1000 Chem Pert
Set type: genes differentially expressed after treatment with a drug or compound
Resource: https://clue.io/

Up-regulated or higher (118):
- HIP1R (huntingtin interacting protein 1 related)
- TAFAZZIN (tafazzin, phospholipid-lysophospholipid transacylase)
- ANKRD12 (ankyrin repeat domain 12)
- SRC (SRC proto-oncogene, non-receptor tyrosine kinase)
- SPINK2 (serine peptidase inhibitor Kazal type 2)
- KDM5A (lysine demethylase 5A)
- SNAPC3 (small nuclear RNA activating complex polypeptide 3)
- SRPK3 (SRSF protein kinase 3)
- TAF1A (TATA-box binding protein associated factor, RNA polymerase I subunit A)
- CREB3L1 (cAMP responsive element binding protein 3 like 1)
- PMM2 (phosphomannomutase 2)
- RAD50 (RAD50 double strand break repair protein)
- SYNGR3 (synaptogyrin 3)
- LOC100170939
- SERPINB13 (serpin family B member 13)
- GFI1 (growth factor independent 1 transcriptional repressor)
- ALDOB (aldolase, fructose-bisphosphate B)
- XPNPEP2 (X-prolyl aminopeptidase 2)
- PTK2B (protein tyrosine kinase 2 beta)
- SLC3A2 (solute carrier family 3 member 2)
- CLN3 (CLN3 lysosomal/endosomal transmembrane protein, battenin)
- ANXA2P1 (annexin A2 pseudogene 1)
- PACSIN3 (protein kinase C and casein kinase substrate in neurons 3)
- SLC35E2A (solute carrier family 35 member E2A (pseudogene))
- MBNL2 (muscleblind like splicing regulator 2)
- AMZ2 (archaelysin family metallopeptidase 2)
- PLP1 (proteolipid protein 1)
- METTL4 (methyltransferase 4, N6-adenosine)
- HNRNPH2 (heterogeneous nuclear ribonucleoprotein H2)
- AGPAT2 (1-acylglycerol-3-phosphate O-acyltransferase 2)
- HDC (histidine decarboxylase)
- ESR1 (estrogen receptor 1)
- BNC2 (basonuclin zinc finger protein 2)
- DNAI2 (dynein axonemal intermediate chain 2)
- SPN (sialophorin)
- PLXNA1 (plexin A1)
- TCF7 (transcription factor 7)
- POLR2J (RNA polymerase II subunit J)
- POP5 (POP5 ribonuclease P/MRP subunit)
- RIMS2 (regulating synaptic membrane exocytosis 2)
- ERC2 (ELKS/RAB6-interacting/CAST family member 2)
- LMO4 (LIM domain only 4)
- ATP6V0A2 (ATPase H+ transporting V0 subunit a2)
- SRGN (serglycin)
- B3GALT1 (beta-1,3-galactosyltransferase 1)
- PRX (periaxin)
- GNL3L (G protein nucleolar 3 like)
- PKP3 (plakophilin 3)
- CTRB2 (chymotrypsinogen B2)
- RGS5 (regulator of G protein signaling 5)
- CT62 (cancer/testis associated 62)
- DST (dystonin)
- DTL (denticleless E3 ubiquitin protein ligase adapter)
- SLC22A5 (solute carrier family 22 member 5)
- CDC40 (cell division cycle 40)
- SIKE1 (suppressor of IKBKE 1)
- PLXDC1 (plexin domain containing 1)
- KCNJ12 (potassium inwardly rectifying channel subfamily J member 12)
- ATP2C1 (ATPase secretory pathway Ca2+ transporting 1)
- DNAH9 (dynein axonemal heavy chain 9)
- KCNK7 (potassium two pore domain channel subfamily K member 7)
- ARID5B (AT-rich interaction domain 5B)
- SSTR3 (somatostatin receptor 3)
- EFNB2 (ephrin B2)
- SPPL2B (signal peptide peptidase like 2B)
- CD81 (CD81 molecule)
- PLXNB1 (plexin B1)
- AMT (aminomethyltransferase)
- NKAPD1 (NKAP domain containing 1)
- AAK1 (AP2 associated kinase 1)
- BTN3A3 (butyrophilin subfamily 3 member A3)
- APOE (apolipoprotein E)
- ATG9A (autophagy related 9A)
- EP300 (EP300 lysine acetyltransferase)
- TP53 (tumor protein p53)
- TMEM258 (transmembrane protein 258)
- CCR3 (C-C motif chemokine receptor 3)
- PODXL (podocalyxin like)
- ERGIC3 (ERGIC and golgi 3)
- RFX1 (regulatory factor X1)
- POLR3F (RNA polymerase III subunit F)
- SMC1A (structural maintenance of chromosomes 1A)
- SQLE (squalene epoxidase)
- IL16 (interleukin 16)
- RPL31 (ribosomal protein L31)
- TANK (TRAF family member associated NFKB activator)
- DMAC2L (distal membrane arm assembly component 2 like)
- LYRM1 (LYR motif containing 1)
- DDX18 (DEAD-box helicase 18)
- AOX1 (aldehyde oxidase 1)
- CBLL1 (Cbl proto-oncogene like 1)
- RNASEH2A (ribonuclease H2 subunit A)
- SLF2 (SMC5/6 complex localization factor 2)
- RFPL2 (ret finger protein like 2)
- NUDT7 (nudix hydrolase 7)
- KCND3 (potassium voltage-gated channel subfamily D member 3)
- CRH (corticotropin releasing hormone)
- SLC38A6 (solute carrier family 38 member 6)
- GRN (granulin precursor)
- DBH (dopamine beta-hydroxylase)
- CDHR1 (cadherin related family member 1)
- ZNF148 (zinc finger protein 148)
- ERLIN1 (ER lipid raft associated 1)
- ETV2 (ETS variant transcription factor 2)
- SOD2 (superoxide dismutase 2)
- MAP2K3 (mitogen-activated protein kinase kinase 3)
- GHR (growth hormone receptor)
- PROS1 (protein S)
- RPL18 (ribosomal protein L18)
- SLC22A1 (solute carrier family 22 member 1)
- AP1S1 (adaptor related protein complex 1 subunit sigma 1)
- SLC38A7 (solute carrier family 38 member 7)
- F13B (coagulation factor XIII B chain)
- PLS3 (plastin 3)
- SLC30A10 (solute carrier family 30 member 10)
- HSPA13 (heat shock protein family A (Hsp70) member 13)
- STIMATE (STIM activating enhancer)
- ANGEL2 (angel homolog 2)

Down-regulated or lower (172):
AASDHPPT, ABCD1, ABCE1, ACTB, ACTR5, ADAM5, ADI1, AKTIP, ALAD, ALDOB, ALOX12, ALOX12B, ALOX5, AMD1, AMH, ANKHD1, ANKLE2, ANKRD12, ANKRD2, ANKRD34C, ANKRD36BP2, ANO10, ANXA3, APAF1, APPBP2,
ARAP3, ARF1, ARHGAP28, ARHGDIB, ARHGEF40, ARL1, ARMC8, ARSB, ASB1, ASMT, ASTN1, ATP5MJ, ATP6V1A, ATP8B2, BCAP29, BCL6, BCLAF1, BTN3A1, C2CD2, CALHM2, CALR, CAPN9, CAPNS1, CAPRIN1, CASK,
CASP10, CD24, CD47, CD6, CD80, CD84, CD86, CDC14A, CDC16, CDH18, CDKL5, CES3, CHD7, CHMP2B, CLDN11, CLDN9, CLN3, CNIH1, CNOT3, CNOT4, COA1, COL4A6, COL5A1, COPS7B, COPS8,
COX5B, CREM, CXCL2, CYP2A7, DAXX, DBN1, DCAKD, DEGS1, DNAJB5, DUSP3, DYRK2, EED, EGFR, EHD3, EIF4G1, ELAVL1, EML3, ETF1, FBRS, FERMT2, FGF18, FGFR2, FOLH1, FRAT1, FRAT2,
FUBP1, FXYD3, FYN, GABBR1, GABRA5, GABRG2, GAS7, GFI1B, GK, GNAS, GNB3, GNPAT, GPATCH3, GPLD1, GPM6A, GPR15, GPR161, GPR37L1, GPX7, GRK3, GUCY1A2, H2AC4, H2AC6, H2AC8, H2BC5,
HARS2, HMGCS1, HNRNPC, HPCA, HROB, IFT81, IGFBP1, IKBKE, IL1B, JADE2, KCND2, KIFBP, LPCAT4, LSR, LYRM9, MAPKAPK5, MBTPS1, MPP3, MSH6, MTCL1, MYL9, NENF, NET1, NISCH, NRIP3,
NUP133, OXCT1, PAFAH1B1, PAK4, POP4, PSME2, RPN1, STAT5B, TACC2, TFDP1, TIMM17B, TRAPPC6A, TRMT5, TRPM3, TXNL4B, UBE3C, UFM1, USP7, WASF3, WDR83OS, WIPF2, ZC2HC1C
